BRD-K43389698_BMS-387032_HCC515_24_h_1.11_um
Homo sapiens, Harmonizome dataset LINCS L1000 CMAP Signatures of Differentially Expressed Genes for Small Molecules

Set type: small molecule perturbation
Association: gene-small molecule associations by differential expression of gene following small molecule perturbation
Measurement: gene expression by L1000 assay

Increased expression (183):
1060P11.3, A2M, ABCG2, ACKR3, ADIRF, AIF1, ALDH5A1, ANGPTL2, ANK2, AP3S1, APC, APLP2, APOC2, AQP1, ATF3, BAALC, BMP2, CALCA, CCL20, CCN1, CCN2, CD52, CD59, CD74, CD9,
CDC42, CDH1, CEACAM6, CES1, CFI, CH25H, CHI3L1, CLC, CLU, COL1A2, COLEC12, CRABP1, CSRP2, CSTA, CTSB, CXADR, CXCL13, CXCL8, CXCR4, DAB2, DACH1, DSP, ECM1, EFNB2, EGR1,
EMP1, EPHA3, EPHX1, F8, FABP5, FABP7, FLRT2, FN1, FOLH1, FOLR1, FOS, FOSL1, FRS2, FRZB, GADD45A, GAP43, GBP1, GLIPR1, GNAL, GPM6A, GPX3, GSTT1, HBEGF, HEY1, HLA-C,
HMOX1, HOPX, HSP90B1, HSPB8, ICAM1, IDS, IFI27, IFI6, IFITM1, IGFBP7, IL7R, JAG1, JUN, KDR, KIF5C, KRT6A, LAMP1, LAMP2, LAMP3, LGALS2, LGALS3, LYN, MAFB, MAFF, MATN2,
MCTP1, ME1, MIR22HG, MME, MPPED2, MS4A1, MXI1, MXRA7, MYC, NCAM1, NDRG1, NEFH, NR1D2, NR4A3, NRCAM, NRIP1, PAM, PCP4, PDE8B, PDK4, PER2, PHACTR1, PI3, PLAU, PLEKHB2,
PLP1, PLPP3, PLVAP, PPBP, PRNP, PROS1, PRSS21, PTN, PTP4A2, RAB11FIP1, RAB2A, RCBTB1, RCBTB2, REEP5, RGS5, RIOK3, RNMT, RPL31, SAMD4A, SAT1, SCD5, SCG2, SELE, SELENOP, SERINC5,
SERPINB2, SERPINF1, SFN, SH3YL1, SKP1, SLC39A4, SOX9, SPARCL1, SPRR1A, SPRR1B, SPRR2B, ST3GAL5, TACSTD2, TENM1, TENT5A, THBS4, TICAM1, TIMP3, TIPARP, TMEM45A, TNFAIP3, TPD52, TRBC1, TSPAN7, TTC3,
TUBB2A, TUBB2B, TXNIP, TYROBP, VEGFA, YWHAZ, ZNF136, ZNF91

Decreased expression (62):
AK1, ALDH1A1, AMIGO2, ATG3, AURKA, BLMH, CA12, CADPS2, CCNA2, CDC20, CDC42EP3, CDC6, CDKN2A, CEBPZ, CENPA, DDIT4, DKK1, DNAJB1, DND1, DNM1L, EAPP, ECT2, FANCI, GNE, GRB7,
HOXB7, HOXC6, HSPA8, IGFBP4, IMP3, INPP4B, JADE2, JCHAIN, KIF14, KIF20A, KRT18, KRT7, LUM, MAPKAPK2, MRPL12, NNMT, NPY1R, PBK, PLK1, PRC1, PROM1, PSMG1, PSPH, RGS2, RPS27L,
SLC38A2, SMC4, SPDL1, TACC3, TCN1, TLE4, TOP2A, TPM1, VCAN, VOPP1, XBP1, YKT6
